Organism: Homo sapiens
Source: Harmonizome dataset NIBR DRUG-seq U2OS MoA Box Gene Expression Profiles
Set type: drug perturbation
Association: gene-drug perturbation associations by differential expression of gene following drug perturbation
Measurement: gene expression by RNA-seq

Increased expression (12):
SERTAD1, THOC6, VAPA, MYL6, SELENOW, PLEC, RPS9, STOML2, CD151, MZT2A, CHMP1A, PXMP2

Gene set: AF-48-FX20_0.1uM
Dose=0.1uM, Clotrimazole, Gardos channel, SK41, IK1) Channel Blockers;Angiogenesis Inhibitors;Intermediate Conductance K(Ca) 3.1 (IKCa1;Lanosterol 14alpha-demethylase Inhibitors targeting CYP51A1, KCNN4 (Novartis, 2812)
Link: https://pubchem.ncbi.nlm.nih.gov/compound/2812
